Set: Rosiglitazone DB00412 mouse GSE11343 sample 3255
Species: Mus musculus
Database: Enrichr library Drug Perturbations from GEO
Study: GSE11343
Set type: genes differentially expressed after treatment with a drug or compound
Resource: http://www.ncbi.nlm.nih.gov/geo/

Up-regulated or higher (326):
Ldlrad3, Lyz1, Apod, Nedd4, Rnase2a, Irf2, Mcpt2, Uap1, Naa20, Ccn2, Camp, Ccl11, Ngp, Kank2, Hax1, Spp1, Asah1, Tmco1, Sec24d, Rsl24d1, Ccn3, Cst3, Ccl2, Igfbp5, Ptgds,
Pcolce2, Slc71a2, Kdelr3, Mustn1, Rhoj, Papss1, Rplp0, Lgi4, Ostc, C4b, Rin2, Cops9, Nrep, Cebpd, C1qc, Sdc4, Nop53, Itm2a, Naca, Zfp931, Rps2, Il33, Manf, Ppib, Hexb,
Rps14, Antxr1, B4galt1, Fth1, Smad4, Pkd2, Man1a, Pcnp, Cd74, Ctxn3, Ccl21a, Pcbp1, Marcks, Crispld2, Itgb8, Sgk1, Eif4a2, Abca8a, Pdia3, Dusp1, Ank, Olfml3, LOC100503721, Fap, Phlda1,
Eeig2, Gm5805, Ndrg1, Fam168b, Ddit4, Rpl7a, Ctsb, Mdfic, Timp3, Prg4, Scd2, Esyt2, Gstm2, Rnf145, Pdlim4, Col3a1, Atf5, Laptm4a, Pros1, Fxyd6, Rhoc, Tceal9, Tmem256, Ly6c1, Rnf7,
Btf3, Bicc1, Srpx, Cxcl13, Serinc5, Ccl12, Clk1, Col15a1, Ccl6, F13a1, Dcn, Dusp6, Lamc1, Ifitm3, Ccl8, Dpp4, Col1a1, Clic1, Folr2, Luc7l3, Serpinh1, Frmd6, Cyba, Srp54a, Ccl7,
Crip1, Gm11847, Axl, Gas6, Smoc2, Hnrnph1, Arl8a, Efhd1, BC052688, Clec2d, Herpud1, Leprot, Dync1li2, Plac9, Selenok, Thbs1, Susd6, Tgfbr3, GM19831, Efemp1, Abi3bp, Fcgrt, Cma1, Dleu7, Atp1a2,
Lama2, Gjb2, Mela, Ifi202b, Gm19579, Lyve1, Sec13, Pcolce, Nfkbia, Fbn1, Casq2, Srgn, Csgalnact2, Scara5, Gadd45a, Myadm, Klf4, P4hb, Anxa3, Tyrobp, Sat1, Npm1, Irf2bp2, Glipr2, Gpc3,
Rcn3, Cxcr4, Fkbp7, H3f5, C1qb, Ctss, Ppp1r12a, Gng10, Snrnp27, Rpl17, Col5a2, Slc12a2, Frmd4a, Clic6, Ogn, Retnla, Ngf, Eif1b, Ptges3, A2m, Thbs4, Cldn25, Kcnj13, Spry2, C1s1,
Fabp7, Mpzl1, Smarcd2, Col1a2, S100a8, Atp8b1, Ddr2, Selenom, Mrc1, Hnrnpa1, Clec10a, Sdc2, Ly6a, Entpd2, Dpep1, C5ar1, Emilin2, Gstm5, Ei24, Lum, Hnrnpa3, Tvp23b, Tceal8, Hba-a1, Chsy1,
Mmp2, Cpxm2, STXBP3A, E430024C06RIK, Ndufa9, Egr2, Gatm, Fbxl14, Lamp1, Paip2, C3, Ecm1, Rpl6, Spcs2, Calm2, Cd209f, Ugdh, S100a9, Serpine2, Cp, Lcn2, Perp, Eif2s3x, Emp3, H2-Ea,
Rnf111, Stra6, Pfn1, Zc3h11a, LOC100504226, B3galnt1, Malat1, Arl6ip5, Clec4a2, Dennd5a, Errfi1, Rell1, Serpinb6a, Pla1a, Sfrp4, Anxa1, Nupr1, Erh, Mcpt4, Procr, Gpc4, Sema3c, Fcgr3, Ptma, Dock9,
Wfdc17, Myo1h, Calu, Gm14419, Ssr3, Serpinf1, Ephx1, Sfrp5, Vit, Cd163, H2-Eb1, Fstl1, Rhou, Timp2, Poglut3, Kctd10, Fgfbp1, Fn1, Rnase4, S100a11, Ireb2, Ms4a4d, Aspn, Hexa, Cd34,
Rps8, Cd9, Lpar1, Pf4, Sfrp2, Actb, Srsf5, Ackr3, Col6a1, Oaz1-ps, Sptssa, Lyz2, Immp1l, Rhob, Cbfb, Gfpt2, Hbb-b1, Adam9, Med21, Eef1a1, Qpct, Gm5643, Txnip, Angptl7, Ccl9,
Serping1

Down-regulated or lower (274):
Acaa1b, Acadm, Acads, Acadvl, Acbd4, Aco2, Acot13, Acot7, Acp5, Acsl1, Acta1, Adig, Adipoq, Adrm1, Agpat2, Ak2, Akr1b1, Alad, Aldh1a7, Aldoa, Amy1, Aoc3, Ap2s1, Apoc1, Aqp1,
Arhgdia, Arxes2, Asns, Atp2a1, Atp5f1c, Atp5f1d, Atp5mc3, Atp5me, Atp5mj, Atp5po, Atp6v0d1, Avil, Basp1, BB144871, Bckdhb, Bnip3, Bscl2, Ca3, Calcb, Camk2b, Cbr1, Ccl19, Cdo1, Cebpa, Ces1d,
Ces1f, Cfd, Chchd10, Chchd2, Chchd6, Chgb, Chst1, Cidea, Cidec, Cldn5, Cmbl, Comt, Cox5b, Cox6b1, Cox7a2, Cox8b, Cplx1, Cplx2, Cpne6, Cs, Ctxn1, Cyc1, Cyp2e1, Dbi, Ddn,
Decr1, Dgat2, Dhcr7, Ech1, Elob, Eno1b, Eno2, Epas1, Ephx2, Etfa, Etfb, Fabp4, Fabp5, Fah, Fasn, Fh1, Fitm2, Fkbp1b, Flot1, Fmod, Fxyd2, G0s2, Gabarapl1, Gapdh, Ghr,
Glb1l2, Gm10335, Gm10709, Gm12508, Gm16374, GM19586, Gm9790, Gnai1, Gng3, Gpat3, Gpd1, Gpi1, Gpt2, Gpx1, Grina, Grpel1, Gsta4, Gstp1, Gstz1, H2ac18, H2bc13, Hadh, Hcfc1r1, Hint2, Hmgcs1,
Hspb1, Idh3b, Idh3g, Ifi27l2a, Igha, Igkv6-23, Igkv8-30, Inmt, Insig1, Iscu, Ldha, Ldhb, Lep, LOC100503055, Lpl, Lxn, Lypd2, Map1lc3a, Map7d1, Mdh2, Mgll, Mmd, Mogat1, Mpc1, Mrps28,
Mtres1, Nap1l4, Nap1l5, Ncdn, Ndufa13, Ndufa3, Ndufa5, Ndufa8, Ndufb11, Ndufb3, Ndufb7, Ndufc1, Ndufs2, Ndufs3, Ndufs5, Ndufs6, Ndufs7, Ndufv1, Ndufv2, Ndufv3, Nherf2, Nmb, Nnat, Nnmt, Nrg4,
Orm1, Pam16, Paqr4, Park7, Pcbp3, Pck1, Pcp4, Pcyt2, Pde3b, Pdk4, Pdxp, Pebp1, Pepd, Pgd, Pgrmc2, Plaat3, Plin2, Plin4, Pmp2, Pmvk, Pnpla2, Rbp7, Pon1, Ppa1, Prkar1b,
Proca1, Prph, Prx, Prxl2b, Ptprb, Pygb, Reep5, Resp18, Retn, Rgcc, Rnf187, Rpl13, Rpl38, Rps27rt, Rtn1, Rtraf, Cd36, Scd1, Scg2, Scg3, Scn11a, Scn4b, Sdhb, Sephs2, Sh3bgrl3,
Sik2, Sil1, Slc25a20, Slc35e3, Slc36a2, Slirp, Smdt1, Snap47, Sncg, Snrpn, Sptan1, Srebf1, Ss18l2, Stab2, Stmn2, Suclg1, Surf1, Susd2, Syn1, Taldo1, Tecr, Thrsp, Timp4, Tkt, Tmem120a,
Tmem130, Tmem205, Tmem223, Tnnc2, Tnnt3, Tomm34, Tppp3, Trarg1, Tspo, Ttr, Tuba4a, Tubb3, Tubb4a, Uba52, Uqcc5, Uqcrc1, Uqcrc2, Uqcrfs1, Vat1l, Vwf, Wdr7, Ywhab, Ywhah, Znhit1
